Gene set: PKN1 knockdown 96h HCC515
Species: Homo sapiens
Database: Enrichr library L1000 Kinase and GPCR Perturbations
Set type: genes differentially expressed after knockdown, knockout, mutation or overexpression of the named gene
Resource: https://clue.io/

Up-regulated or higher (300):
AARS1, AARSD1, ABCB6, ABHD6, ABO, ACSBG1, ACTR1A, ACVRL1, ADAM15, ADAMTS7, ADCY10, ADTRP, AGL, AGPS, AGXT, ALDOC, ALX4, AMBN, ANKRD34C, AOC4P, AP4E1, APCS, ARHGAP17, ARHGAP35, ARTN,
ASNS, ATP1B4, ATP2A2, AURKC, AXIN1, BRSK2, BTBD7, C5AR2, CA6, CABP1, CACYBP, CADPS, CAPN3, CASP2, CBR4, CBX7, CCAR2, CCDC85B, CCK, CCN5, CCT8, CD226, CD58, CDC14A, CDHR1,
CDKL5, CDKN2D, CEP131, CEP97, CHRNA10, CHRNA2, CHRNA6, CIITA, CLUL1, CNNM3, CRACDL, CREB3, CTC1, CTF1, CXXC4, CYLC1, CYRIB, CYSLTR2, DCAF13, DDX27, DEGS1, DGCR5, DGCR6L, DHDDS, DHX34,
DNAI1, DNAI2, DOC2A, DPF1, DRD1, DTNB, DYSF, EDA2R, EDDM3A, EEF1E1, ELK4, EMC1, EPO, ERG, EYA3, F10, FABP2, FAM124B, FAM13C, FAM76A, FBXL14, FBXW10B, FGF22, FH, FLT4,
FMR1, FPR1, FSHR, GABRG2, GAD2, GFM1, GHSR, GIMAP6, GMNN, GPR137, GPR6, GPS2, GRB7, GRIA1, GRIA4, GRIK2, GRK3, GTSE1, GUCY1B2, H2AC18, H2BC15, H3C11, HECW1, HLA-F, HOXA2,
HOXB1, HOXB8, HOXC10, HOXD12, HOXD9, ID2B, IFT54, IGLV6-57, IKBKB, IL12RB1, IL18BP, IL2, IL25, IL3RA, INSRR, ISG20L2, KCNA10, KCNA2, KCNG1, KCNJ1, KCNK15, KIR2DL1, KLHL1, KRI1, KRT35,
KTN1, LAMTOR5, LDLRAD4, LGALS9, LIPA, LMTK2, LOC100506469, LOC220077, LOC339290, LOC729164, LOC730227, LRRC75B, MAGEB4, MAML3, MAPK4, MAPK8IP3, MAPKAPK5, MAST1, MCCC2, MCF2L-AS1, METAP2, MFNG, MICOS10P1, MIF, MIR622,
MRPL2, MRPL23, MRPL34, MRPL39, MRPS2, MT4, MTCL2, MTHFD2L, MTX2, MYBL2, MYO5A, NCF1C, NDST3, NKRF, NME5, NR2E3, NRDE2, OCRL, OLFML1, OPN1SW, OR3A1, OR5I1, OR7C1, OR7E24, P2RX4,
PACC1, PARD6A, PCDHA2, PCDHGB6, PDC, PDCL, PDE6A, PHYHIP, PIK3R4, PKD2L2, PLA2G4C, PLG, POLQ, POM121L9P, POU2AF1, POU2F1, POU6F2, PRKCE, PRKRIP1, PROZ, PTGER3, PTPRS, RAD51B, RAPGEF3, RASGRF1,
RIBC2, RITA1, RNASEH2B, RORC, RPL7, RPS6KB2, RREB1, RTCA, S1PR4, SCN11A, SCN1A, SCN8A, SEMA3B, SEMA3G, SEPTIN10, SH3BP5, SLC16A6, SLC19A4P, SLC34A1, SLC35E3, SLC68A1, SMAD1, SMARCE1, SMCHD1, SMIM2,
SNRPG, SOX18, SPACA1, SPATA31C2, SPATS2L, SPC25, SSTR4, SSX3, STAG3, SYTL2, TAAR3P, TAS2R13, TAS2R14, TAS2R7, TBC1D29P, TCOF1, TCTA, TEX13A, TGFBRAP1, THBS3, TMEM151B, TMEM212, TNXB, TOMM40, TRAF4,
TRIP13, TTC21B, TTC9, TTLL5, TTTY14, TUBAL3, U2AF2, UBQLN4, UPF1, URB1, USP49, VWA5A, WARS1, WNT11, XAB2, XPNPEP2, XPNPEP3, XPO1, XRCC3, ZC3H7B, ZIC4, ZKSCAN5, ZNF236, ZNF764, ZNF787

Down-regulated or lower (300):
AAMDC, ABCA1, ABCA7, ABCB8, ABCG4, ACAP1, ACKR2, ADAM20, ADCYAP1R1, ADPGK, ADRB3, ALDH3B2, ALLC, AP5S1, APBB3, APPBP2, ARMC6, ARNT, ATP5PB, ATP6V1C1, ATXN7, B3GALNT1, B9D2, BBS4, BCL7B,
BLTP1, BORCS6, BTBD2, BTK, BTN2A3P, C1QL1, C8ORF60, CACNA1A, CALU, CBLB, CCDC198, CCDC70, CCNJL, CCNT2, CD151, CD6, CDC42EP2, CDH22, CEACAM4, CENPC, CHRNE, CLCN4, CLDN5, CLDN9, CLEC16A,
CNTLN, CPA4, CPLX2, CRTC1, CRY1, CRYBB2, CSK, CSRP1, CSTPP1, CTDSPL, CTNNBL1, CYP2W1, CYTH3, CYTH4, DBH, DCTN5, DDR1, DENND4A, DISC1, DNAH9, DYNC2I1, EBI3, EDEM2, EEA1, EFHD2,
EGLN2, EIF3F, EIF4EBP2, EIF5A2, EPHA2, EVX1, EXOC7, EXT2, EXTL1, EYA2, FAM110D, FAM174B, FAM186A, FAM66D, FARSA, FBXO22, FCGR3B, FEZ2, FGF23, FNBP4, FOXN1, FOXN3, FTH1P5, FUZ, GABARAPL2,
GAPVD1, GCC1, GDF11, GET3, GFOD1, GHR, GJD2, GMPPA, GOLGA4, GOLGA6A, GRAMD1B, GSAP, GSK3A, GUSB, H2BC12, H2BC7, H3C1, HBQ1, HDAC3, HOXB3, IFNA6, IL12RB2, IL17B, IL2RB, IL7R,
INPP4A, INPP4B, INPP5J, INTS15, IRF3, IRGC, IRS4, IST1, ITGAE, JUN, KCNK13, KDM5B, KIAA0319L, KLK14, KPNA1, KRT38, LDHAL6B, LGALS8, LHPP, LIFR, LINC00474, LOC100131532, LRRC20, LTB4R, LTBR,
MADD, MAP3K5, MAPK13, MARK3, MEAF6, MGST2, MLEC, MON1B, MPPE1, MRPL11, MRPL28, MSRA, MTCH2, MTMR11, MTMR3, MTUS1, MYCBP, MYL7, MYO10, MYO1F, N4BP2L1, NCOR2, NDUFA2, NLGN3, NPAS3,
NPHP4, NPHS2, NRG2, NSUN5P2, NTN3, OR10C1, OR1F2P, OR7C2, OR7E14P, OSM, OTUD7B, OTULINL, P2RY2, P2RY6, PADI4, PCDHA5, PDE3A, PDE3B, PGK2, PIGN, PIP5K1C, PIWIL1, PIWIL2, PLA2G12A, PLSCR3,
PLXNA2, PLXNB1, PNISR, POLB, POLR2L, POR, POU5F1B, PPFIBP2, PPP2R5B, PPP4R2, PRSS16, PSMB10, PSMD1, PTDSS2, PTGIR, QTGAL, RAB4B, RASSF7, RBMXL2, RFPL3S, RHD, RIT1, RMND5B, RNF121, RNF144A,
RNF32, RPL11, RPL3L, RPS23, RPS5, RRAGA, RSL1D1, RUBCN, RXRB, RYR1, SAMD9, SAP130, SDF4, SDHAF1, SEC24A, SEC31B, SELENOF, SERPINB8, SHPK, SIRT2, SIX5, SLC52A2, SLK, SMAD9, SMG6,
SNHG14, SNX27, SNX4, SOS2, SOX2, SPAG7, SPRR3, SPTLC1, ST14, STRN, SUOX, SYT12, TDP2, TEX28, TFDP3, TGM1, TIMM44, TMEM80, TNNI3K, TNNT2, TOLLIP, TONSL, TREX2, TRIM15, TRPC4AP,
TSPY1, TTC28, TTC3, TUBD1, TXNL4A, UBE2M, UBFD1, UQCRB, USP47, VCAN, VOPP1, VPS13C, VPS45, VPS8, VPS9D1, WBP11, WDR18, WDR48, WNT1, WWP2, ZBTB22, ZDHHC8BP, ZNF280D, ZNF408, ZNF652
